Organism: Homo sapiens
Source: Enrichr library LINCS L1000 Chem Pert
Set type: genes differentially expressed after treatment with a drug or compound
Resource: https://clue.io/

Up-regulated or higher (9):
- BNC2 (basonuclin zinc finger protein 2)
- CLCNKB (chloride voltage-gated channel Kb)
- DAG1 (dystroglycan 1)
- GDPD5 (glycerophosphodiester phosphodiesterase domain containing 5)
- HLF (HLF transcription factor, PAR bZIP family member)
- HLTF (helicase like transcription factor)
- IL16 (interleukin 16)
- PVR (PVR cell adhesion molecule)
- SHTN1 (shootin 1)

Down-regulated or lower (21):
BCKDHB CDK10 DAXX EDA2R GJD2 IMPDH1 ITCH NPEPL1 PKLR PPP2R3B PSME2 REEP4 RPA1 RPL18 RREB1 RRP12 SOX11 TMCO1 WNT7A WSB2 ZNF492

Gene set: CPC004 VCAP 24H-gm6001-10.0
